AA-51-RY00_10uM
Homo sapiens, Harmonizome dataset NIBR DRUG-seq U2OS MoA Box Gene Expression Profiles

Dose=10uM, Chlorambucil (Novartis, 2708)

Link: https://pubchem.ncbi.nlm.nih.gov/compound/2708
Set type: drug perturbation
Association: gene-drug perturbation associations by differential expression of gene following drug perturbation
Measurement: gene expression by RNA-seq

Increased expression (4):
EGR4, HRNR, APRT, PHPT1

Decreased expression (4):
- DHRS2 (dehydrogenase/reductase 2)
- LRRC37B (leucine rich repeat containing 37B)
- TPM1 (tropomyosin 1)
- PTPRK (protein tyrosine phosphatase receptor type K)
